Gene list: BRD-K44100512_KIN001-043_HA1E_24_h_1.11_um
Species: Homo sapiens
Database: Harmonizome dataset LINCS L1000 CMAP Signatures of Differentially Expressed Genes for Small Molecules
Set type: small molecule perturbation
Association: gene-small molecule associations by differential expression of gene following small molecule perturbation
Measurement: gene expression by L1000 assay

Increased expression (65):
SPTAN1, ADGRA3, CTSK, SORD, FHL1, ANKRD10, PIK3R1, SPON1, NFIB, RNF144A, CCP110, PER3, CUX2, SEC63, RNF128, C1R, MARCKSL1, CHI3L1, DDX3Y, EREG, ZFP36L1, ARL4C, DACH1, ITPR3, SORBS1,
ANGPTL2, IFT81, MEX3D, SF3A2, MXRA5, TSC22D1, SLC25A14, SELENOP, FOXO3, KDM5D, PLXNB2, SOX4, 1060P11.3, S100A8, PTCH1, MMP7, FAH, LRP4, LGR5, SYT1, USP6NL, BHLHE41, KAZN, RPS4Y1, RAB13,
DDIT4, AKR1C3, OLFM1, PRSS3, SYBU, ITGB4, DNAJC12, FZD7, MAN1C1, SOX9, FGFR3, GPM6B, NELL2, SCD5, SETBP1

Decreased expression (93):
- ACSL3 (acyl-CoA synthetase long chain family member 3)
- ADM (adrenomedullin)
- ALCAM (activated leukocyte cell adhesion molecule)
- AMIGO2 (adhesion molecule with Ig like domain 2)
- ANPEP (alanyl aminopeptidase, membrane)
- AQP3 (aquaporin 3 (Gill blood group))
- ATP6V1D (ATPase H+ transporting V1 subunit D)
- AZGP1 (alpha-2-glycoprotein 1, zinc-binding)
- CA2 (carbonic anhydrase 2)
- CALML3 (calmodulin like 3)
- CAV1 (caveolin 1)
- CAV2 (caveolin 2)
- CCL20 (C-C motif chemokine ligand 20)
- CD36 (CD36 molecule (CD36 blood group))
- CD52 (CD52 molecule)
- CD55 (CD55 molecule (Cromer blood group))
- CD59 (CD59 molecule (CD59 blood group))
- CD9 (CD9 molecule)
- CFLAR (CASP8 and FADD like apoptosis regulator)
- CITED2 (Cbp/p300 interacting transactivator with ED-rich tail 2)
- COCH (cochlin)
- COX17 (cytochrome c oxidase copper chaperone COX17)
- CRYAB (crystallin alpha B)
- CYB5A (cytochrome b5 type A)
- CYP51A1 (cytochrome P450 family 51 subfamily A member 1)
- DBI (diazepam binding inhibitor, acyl-CoA binding protein)
- DEFB1 (defensin beta 1)
- DHCR7 (7-dehydrocholesterol reductase)
- DKK1 (dickkopf Wnt signaling pathway inhibitor 1)
- DLC1 (DLC1 Rho GTPase activating protein)
- DNAJB6 (DnaJ heat shock protein family (Hsp40) member B6)
- DOCK10 (dedicator of cytokinesis 10)
- EDN1 (endothelin 1)
- EFEMP1 (EGF-like fibulin extracellular matrix protein 1)
- EHD1 (EH domain containing 1)
- FDFT1 (farnesyl-diphosphate farnesyltransferase 1)
- FGG (fibrinogen gamma chain)
- FST (follistatin)
- GADD45A (growth arrest and DNA damage inducible alpha)
- GLIPR1 (GLI pathogenesis related 1)
- GSTM3 (glutathione S-transferase mu 3)
- HMGCS1 (3-hydroxy-3-methylglutaryl-CoA synthase 1)
- HSPA5 (heat shock protein family A (Hsp70) member 5)
- HSPA8 (heat shock protein family A (Hsp70) member 8)
- ICAM1 (intercellular adhesion molecule 1)
- IDI1 (isopentenyl-diphosphate delta isomerase 1)
- IFI6 (interferon alpha inducible protein 6)
- IFIT1 (interferon induced protein with tetratricopeptide repeats 1)
- IGFBP3 (insulin like growth factor binding protein 3)
- IGHM (immunoglobulin heavy constant mu)
- IL7R (interleukin 7 receptor)
- ISG15 (ISG15 ubiquitin like modifier)
- ISG20 (interferon stimulated exonuclease gene 20)
- JADE2 (jade family PHD finger 2)
- KLK11 (kallikrein related peptidase 11)
- KRT10 (keratin 10)
- LDLR (low density lipoprotein receptor)
- LOX (lysyl oxidase)
- LSS (lanosterol synthase)
- LY6D (lymphocyte antigen 6 family member D)
- MIR22HG (MIR22 host gene)
- MOK (MOK protein kinase)
- MS4A1 (membrane spanning 4-domains A1)
- MSMO1 (methylsterol monooxygenase 1)
- MX1 (MX dynamin like GTPase 1)
- MYC (MYC proto-oncogene, bHLH transcription factor)
- NIBAN1 (niban apoptosis regulator 1)
- OAT (ornithine aminotransferase)
- P3H2 (prolyl 3-hydroxylase 2)
- PAPSS2 (3'-phosphoadenosine 5'-phosphosulfate synthase 2)
- PDIA4 (protein disulfide isomerase family A member 4)
- PDZK1IP1 (PDZK1 interacting protein 1)
- PLBD1 (phospholipase B domain containing 1)
- PLK2 (polo like kinase 2)
- PLOD2 (procollagen-lysine,2-oxoglutarate 5-dioxygenase 2)
- POU2AF1 (POU class 2 homeobox associating factor 1)
- PSMA7 (proteasome 20S subunit alpha 7)
- PTX3 (pentraxin 3)
- RAB25 (RAB25, member RAS oncogene family)
- RASA1 (RAS p21 protein activator 1)
- RGS4 (regulator of G protein signaling 4)
- RIOX2 (ribosomal oxygenase 2)
- S100A10 (S100 calcium binding protein A10)
- SCGB2A2 (secretoglobin family 2A member 2)
- SEC61G (SEC61 translocon subunit gamma)
- SERPINE1 (serpin family E member 1)
- SLC16A7 (solute carrier family 16 member 7)
- STC2 (stanniocalcin 2)
- TCL1A (TCL1 family AKT coactivator A)
- TUBB2A (tubulin beta 2A class IIa)
- UCHL1 (ubiquitin C-terminal hydrolase L1)
- XIST (X inactive specific transcript)
- YBX3 (Y-box binding protein 3)
